Organism: Homo sapiens
Source: Harmonizome dataset LINCS L1000 CMAP CRISPR Knockout Consensus Signatures
Set type: gene perturbation
Association: gene-gene associations by differential expression of gene A following perturbation of gene B
Measurement: gene expression by L1000 assay

Increased expression (250):
NPY, CXCR4, CYB561, IDH2, ABAT, PNMA2, ENPP2, APOD, DHRS2, CA2, SCD, SLC38A1, GPRC5B, ACTB, GJA1, SPRY2, POSTN, FABP7, SYT1, UBE2L6, SELENOP, OXA1L, RNPS1, LTF, TIAM1,
LGALS1, TBC1D16, HACD3, PLIN2, DNAJA3, PIP, DPYD, STMN2, AGR2, TIMM9, STC2, TIMP1, FLNB, FGFR3, FASN, LMO2, CST3, PCP4, C14orf132, TRIB3, TCTA, SIDT2, RRAGD, EFNB2, SEPHS2,
MYBPC1, SOX9, BLTP2, FUCA1, IFI30, FKBP5, GARS1, PLXNA2, ALDH1A3, ANK2, PFKL, MAFB, MICALL1, ANPEP, NNMT, SMC1A, ADCY1, CHST2, LMO3, NEAT1, CHST15, ZIC1, MAOB, CYBRD1, RTN2,
HMGCS2, HIPK3, PCDH9, SPARCL1, SLC37A4, ANXA3, IQCK, EIF2S3, PPL, CHI3L2, TMEM176B, PROM1, F13A1, TNFSF10, UCHL1, YWHAH, ALDH7A1, PLXNA1, FTH1, RHOBTB3, DDX10, DKK1, CXCL14, LSS, CLU,
MSRA, DNAJC6, QDPR, OLFM4, RRAGC, SEC14L1, NUPR1, FAM3C, INHBB, KCTD12, DDX42, GNAS, PIGP, HMGCS1, IQCE, XIC, CD9, MTUS1, CD14, MT1M, PTGIS, DCLK1, TSPYL5, IER5, SST,
AGT, PAX6, SERPINA3, SYNE3, OLFML3, KRT19, RUNX1, MYO5C, S100A4, SPRY4, ACOT9, REEP1, DPYSL2, WASF1, APLP1, TJP2, NAMPT, BLVRB, MSMO1, PLPP3, NUCB2, ELOVL2, H1-0, PSMB9, CSRP3,
ACSL1, MAPK1, SH3GLB2, PLBD1, IQGAP2, IRF1, CLCN4, CPD, HYOU1, MYOF, STUM, TMED5, SAMD4A, MEN1, TPP1, AQP4, SYT11, SLIT2, ZNF395, KIF1A, MS4A6A, HACD1, WARS1, SEPTIN9, CRISPLD2,
CAMK2B, CHKA, SLC12A5, IGSF3, SLC2A10, STX12, NIBAN1, GUCY1A1, IFI6, SOX11, SYNM, MAB21L1, WSB2, SH3TC1, PARP12, DTX4, OLFML2A, KIF1B, EHBP1L1, ASCL1, SLC20A1, IARS2, S100A10, CBX6, CDC42EP3,
SERPINA1, ELOVL5, FAR2, L1CAM, KIAA0513, PAPSS2, KIAA0232, KCNJ16, SLC1A3, RCAN2, SLC7A7, KCNJ2, MCM2, GAS7, PFN2, APOL1, TBC1D1, ICAM2, ACACA, SYT17, COLEC12, AREG, HS1BP3, EFHD1, MEF2A,
FXYD3, HHEX, ITPR1, EREG, HAUS4, GAB2, ATP6V0A1, PLAAT4, MEOX2, SPATS2L, GUCY1B1, PDGFA, UPK1B, PLEKHM1, CPVL, GRK2, HLX, CTSB, CYFIP1, TBC1D9, GSN, TLE4, IFITM3, F12, PFKFB3

Decreased expression (249):
TFPI2, CXCL8, RPS4Y1, RGS1, EIF1AY, BAMBI, SLPI, CCL20, JCHAIN, DMTF1, KDM5D, IL7R, TBC1D31, GREM1, SKIC8, AQP3, MYBL1, CPM, RARRES2, WNT5A, CLEC11A, GNLY, BTF3P11, DIPK1A, MAGEA3,
MAL, ROBO1, CIAPIN1, TKTL1, TFPI, FZD10, LXN, MMP7, GZMA, CEACAM6, DDX3Y, GNG11, CREM, NVL, FGG, CXCL5, LYZ, CLC, CCL5, UFM1, WFDC1, SRGN, CD69, IKBKE, LSM5,
CRK, TNC, PI3, IL1RN, SFRP1, GUSBP3, GUCY2C, CLIC5, BCL2A1, CDCA4, KRT15, ST6GALNAC2, TCIM, IL2RG, ADGRG2, PTPN13, OPN3, LTB, GOLGA8A, ESR1, CCL4, GATA2, CXCL1, LAPTM4B, PCSK5,
ASPH, MNAT1, HTR2B, FKBP11, SERPINE2, GPR171, SLC25A13, CTSW, KLRF1, SPRR3, BCHE, MMP12, MUC16, CXADR, ATP8B1, ELF3, UAP1, LCN2, NTS, ITK, BTG3, NR0B1, VLDLR, LARS1, PON2,
SPATS2, CMAHP, ADGRG6, WT1, RPL36, ID1, LCP1, CTSC, RARRES1, IL11, TM4SF1, SLC16A4, GGH, GATAD2A, STAT4, LIF, TNFAIP3, HSPA1A, TEX30, PRG2, RUNX3, HOPX, CD320, ADH1B, RGS10,
BPHL, PCNA, MZB1, AMMECR1, ZNF44, PTGER2, HAUS2, PDE4D, NQO2, SERPINB2, CST7, TMEM100, SEMA3A, GRB7, ACTL6A, DEFB1, CCN2, LPAR6, DAXX, MMD, SEMA3C, PELO, CD96, QSOX1, OLR1,
CYTIP, RSF1, LGR5, CRISP3, GZMB, TOX3, OGFOD1, HDGF, KYNU, MMP1, ADGRG1, CYP2A6, POGLUT2, SLAMF7, CD55, PPBP, SLC16A6, TERF1, CALML3, PRKD1, S100A2, SPOCK2, ADIPOQ, PLAAT1, KLRC3,
FKBP10, SDHAF3, COQ8A, TFEC, PNN, BNC2, ENAH, RCBTB2, MUC2, PWWP3A, ZNF160, CD52, HMGB1, UGP2, HSPA6, MAGEA12, MMP3, TGFA, COL4A5, AMPD1, PRP4K, SERINC5, KLHL7, ANTXR1, KRT13,
HMG20B, UCHL3, KRT17, ACSL4, NSUN5P1, ANKS1B, GULP1, KDM3A, PSMF1, GLA, CLPX, ZNF83, TNFRSF17, HNRNPA0, H2AC6, SLC47A1, SLC35F2, MEIS1, LCK, BUD23, SLCO3A1, RPS17, STK10, RRS1, MYH2,
SCAF11, S100A7, LEF1, TWSG1, MUC5AC, PTBP1, ST3GAL4, CYP17A1, ZNF430, ECT2, ZNF426, PAEP, RIOK3, NFE2L3, HYAL2, SNHG32, TLN1, ARHGAP25, KLRB1, LPXN, HDAC9, TAF2, MAP4K1, FUBP1

Gene set: GADD45B
growth arrest and DNA-damage-inducible, beta. This gene is a member of a group of genes whose transcript levels are increased following stressful growth arrest conditions and treatment with DNA-damaging agents. The genes in this group respond to environmental stresses by mediating activation of the p38/JNK pathway. This activation is mediated via their proteins binding and activating MTK1/MEKK4 kinase, which is an upstream activator of both p38 and JNK MAPKs. The function of these genes or their protein products is involved in the regulation of growth and apoptosis. These genes are regulated by different mechanisms, but they are often coordinately expressed and can function cooperatively in inhibiting cell growth. [provided by RefSeq, Jul 2008] (NCBI Entrez Gene Database, 4616)
Link: https://ncbi.nlm.nih.gov/gene/4616
